# CPC006 SW620 6H-cyt997-1.0

Organism: Homo sapiens
Source: Enrichr library LINCS L1000 Chem Pert
Set type: genes differentially expressed after treatment with a drug or compound
Resource: https://clue.io/

Up-regulated or higher (77):
- CORO1A (coronin 1A)
- ASAP2 (ArfGAP with SH3 domain, ankyrin repeat and PH domain 2)
- CCL18 (C-C motif chemokine ligand 18)
- LST1 (leukocyte specific transcript 1)
- BGN (biglycan)
- CEP170 (centrosomal protein 170)
- COPZ2 (coat protein complex I subunit zeta 2)
- CD207 (CD207 molecule)
- ARHGAP28 (Rho GTPase activating protein 28)
- DICER1 (dicer 1, ribonuclease III)
- CD52 (CD52 molecule)
- KCTD14 (potassium channel tetramerization domain containing 14)
- PIN1P1 (peptidylprolyl cis/trans isomerase, NIMA-interacting 1 pseudogene 1)
- HLTF (helicase like transcription factor)
- BCLAF1 (BCL2 associated transcription factor 1)
- SRCAP (Snf2 related CREBBP activator protein)
- UBE2C (ubiquitin conjugating enzyme E2 C)
- BPESC1 (blepharophimosis, epicanthus inversus and ptosis candidate 1)
- EZH2 (enhancer of zeste 2 polycomb repressive complex 2 subunit)
- ZWILCH (zwilch kinetochore protein)
- CRNN (cornulin)
- BHMT (betaine--homocysteine S-methyltransferase)
- CAP2 (cyclase associated actin cytoskeleton regulatory protein 2)
- FGF5 (fibroblast growth factor 5)
- PIGB (phosphatidylinositol glycan anchor biosynthesis class B)
- GINS2 (GINS complex subunit 2)
- DDIT4 (DNA damage inducible transcript 4)
- PAPPA2 (pappalysin 2)
- KHSRP (KH-type splicing regulatory protein)
- DSG2 (desmoglein 2)
- CACNG5 (calcium voltage-gated channel auxiliary subunit gamma 5)
- CTBP2 (C-terminal binding protein 2)
- LINC01565 (long independently transcribed non-coding RNA 1565)
- ANGEL2 (angel homolog 2)
- GPX2 (glutathione peroxidase 2)
- SEC63 (SEC63 protein translocation regulator)
- EEF1D (eukaryotic translation elongation factor 1 delta)
- BHLHE40 (basic helix-loop-helix family member e40)
- ATP6V1D (ATPase H+ transporting V1 subunit D)
- HEBP1 (heme binding protein 1)
- ARHGAP4 (Rho GTPase activating protein 4)
- CEP72 (centrosomal protein 72)
- GBX2 (gastrulation brain homeobox 2)
- CD86 (CD86 molecule)
- BAP1 (BRCA1 associated deubiquitinase 1)
- CHRNA4 (cholinergic receptor nicotinic alpha 4 subunit)
- CCR9 (C-C motif chemokine receptor 9)
- DCAF6 (DDB1 and CUL4 associated factor 6)
- AVEN (apoptosis and caspase activation inhibitor)
- NFATC4 (nuclear factor of activated T cells 4)
- CAPN10 (calpain 10)
- C2CD5 (C2 calcium dependent domain containing 5)
- TCERG1 (transcription elongation regulator 1)
- CACNG4 (calcium voltage-gated channel auxiliary subunit gamma 4)
- ITIH4 (inter-alpha-trypsin inhibitor heavy chain 4)
- COX5A (cytochrome c oxidase subunit 5A)
- FBLN1 (fibulin 1)
- DNAJC22 (DnaJ heat shock protein family (Hsp40) member C22)
- DNASE1L1 (deoxyribonuclease 1 like 1)
- KIF22 (kinesin family member 22)
- MYL4 (myosin light chain 4)
- HLF (HLF transcription factor, PAR bZIP family member)
- C10orf95 (chromosome 10 open reading frame 95)
- POP4 (POP4 ribonuclease P/MRP subunit)
- HOMER2 (homer scaffold protein 2)
- ANKRA2 (ankyrin repeat family A member 2)
- LHX2 (LIM homeobox 2)
- EIF5B (eukaryotic translation initiation factor 5B)
- GYS1 (glycogen synthase 1)
- ZWINT (ZW10 interacting kinetochore protein)
- MIR9-1HG (MIR9-1 host gene)
- CD8A (CD8 subunit alpha)
- DKK3 (dickkopf Wnt signaling pathway inhibitor 3)
- AP1M2 (adaptor related protein complex 1 subunit mu 2)
- ALPK3 (alpha kinase 3)
- SH3BP5 (SH3 domain binding protein 5)
- LTBP4 (latent transforming growth factor beta binding protein 4)

Down-regulated or lower (78):
MCOLN1, FUBP1, AGPAT3, ATP5MJ, CD33, ANKRD12, IFNGR1, CLN3, PIN1, DUOX2, MTCL1, KDSR, BMAL1, ETF1, IL16, AP1S2, ERG28, NRG1, ITPR2, IDS, ATP5MG, SGF29, BHMT2, RETREG2, RASGRF1,
IPO7, CHML, FBXL15, NR4A3, NRSN2, GABBR2, LRFN4, TPD52L2, AOAH, DAXX, SYNRG, LSR, ESR1, HSPG2, APEX1, AP3S2, DNTTIP2, CD81, CDH2, TBC1D9, ABCC6, EYA2, BMP1, TADA3, ITGB4,
DENR, GAPDH, AGPAT1, BRAP, AGPAT4, BLOC1S1, SFRP1, CAPG, CRB1, IL17RC, FLJ42627, DNMT1, HUNK, ZSCAN32, ENDOU, ADRA1A, POLE2, EIF3A, ARHGAP19, ASPH, DHX8, HESX1, ARG1, COPS8, AGFG2,
HOXB8, PRKACA, COPS7B
